TMEM258
Homo sapiens, CM4AI KOLF21J CRISPRi Gene Perturbation Atlas, Harmonizome

Up-regulated genes (265):
ZNF10, SLC11A1, CCR8, FOSL2, GPR26, USH1G, TMEM176A, ALG12, IFT70B, KCNRG, CD180, AVPR1B, MAP6D1, ECHDC2, CYP2J2, CSRNP1, NHLRC1, RGSL1, HBG2, RNF139, CD8B, TG, CACNG1, MAB21L1, PLA2G4B,
NCOA2, TMEM52B, DECR2, FAM169A, FGF10, CNPY1, RTL5, C17orf78, C19orf67, RNF227, B3GNT8, CHST5, PPBP, MUC20, PCDHGC4, RASSF10, C2CD4B, CLEC4C, RSPH6A, RAMACL, LEFTY2, NTRK2, SLC31A2, TXLNB, HTRA4,
USP50, FAM107A, TLDC2, PIK3C2G, CPED1, CLEC7A, RAB36, MPZL2, DROSHA, GREM1, KAT2B, GARIN5A, OR52H1, DAND5, CALHM2, DIPK1C, HCK, CRX, UCP3, PPP1R18, STARD6, C12orf75, FBXO39, GNAT3, NAT2,
TP63, TNFSF14, TSPAN16, CLDN6, DCAKD, ESPNL, NR1H4, APOA5, SPAG7, RSAD2, TMCO5A, HIGD1C, TRIM50, FMR1NB, PROC, KRT80, RPAP3, LEKR1, DYRK1A, LY6S, IGSF5, NCBP3, COX4I2, DYDC1, TEX53,
IMPG1, PABPC5, ZNF846, NFKBIL1, PARVG, TNFRSF13B, EFCAB3, C9orf57, SULT6B1, ZHX1, MLN, IMPG2, FAM209A, CFAP47, CDX1, HSD17B13, METRN, TRIR, CHRM1, NOL4, UBE2J2, ZMYND15, TEKT2, APOBEC3D, KLHL41,
PDZD2, CARD10, MST1, FAM209B, ST8SIA4, CHIT1, MYO15A, NOS3, GIPC1, CD96, ZNF404, CCDC38, KCTD19, POTEI, CCDC154, ZNF596, ABR, EOMES, CFI, PRPH, ZNF560, LVRN, VSTM5, EBI3, OPRK1,
PLIN4, CD177, RUFY4, HSP90B1, TLR8, ABCB11, ACE2, ADAM7, BTBD19, SEPTIN10, KPNA3, CD69, C1orf122, FYB2, ZNF736, MYBPC1, C8orf74, SLC7A14, PKP1, WNT3, SPEM2, ITK, SMPX, SPACA9, SCNN1G,
MEPE, GOLGA8H, SMCO3, DEFB134, RPL13A, CEACAM20, ASB11, ARK2C, HES4, IRGM, SPDEF, SPTLC2, PLA2G4D, NLN, GPC6, PCDHA3, ZNF563, HHIPL2, ZAN, GORAB, TMEM45B, WAS, ACOX2, PCDHGA11, SLC5A1,
RAB44, MARCOL, TBPL2, KLK6, ARHGEF15, SPOUT1, SSUH2, GPR52, SHC4, ZAP70, RSPH10B2, SLC22A7, EWSR1, SERPIND1, TRPV6, CPXM1, CD53, ATP13A5, SLC7A4, AWAT1, RASL11A, OR2AG1, TCAP, STYXL1, FAM228A,
SPATA22, GPRASP1, RBP4, PDIA6, CHI3L2, AMIGO1, PTGER3, STKLD1, TPPP2, NBEAL2, CATSPERH, PTH2, NR1D1, CD163, VWC2, HTR6, LGALS7B, SLCO1A2, TRIM10, DDX43, LY6G6C, RESF1, MAPK8IP1, VSX1, KCNK15,
PHKA1, ANGPTL3, PPP1R14D, CBY2, ZNF98, GLRB, ARHGAP17, OR4D9, CYP11A1, C20orf202, GATA3, RGS13, AASDH, KLK1, SLC22A24
